# Fluconazole-10 mg/kg in Corn Oil-Rat-Liver-5d

Organism: Rattus norvegicus
Source: Enrichr library DrugMatrix
Set type: genes differentially expressed in rat or human cells and tissues after a compound
Resource: https://ntp.niehs.nih.gov/drugmatrix/

Up-regulated or higher (295):
Aadat, Acadl, Adhfe1, Adora1, Adra1b, Adra2b, Auh, Agt, Ak2, Alb, Amacr, Amfr, Ang, Apoa1, Apoa2, Apoe, Arf5, Arpc1a, As3mt, Asgr2, Asxl1, Atp5f1a, Atp5f1c, Atp5mc3, Atp5mf,
Atp6v1a, Atp6v1c1, Atp6v1h, B3gnt7, Baat, Banf1, Bri3, Brk1, Btf3, C18h18orf32, C3, C4bpa, C5h1orf210, Capn15, Ccdc126, Ccng1, Cd302, Cdc50a, Cdo1, Churc1, Ciao2a, Cisd1, Clic2, Cmc1, Cnn3,
Commd5, Comt, Cops9, Cox14, Cox7a2l, Cox7b, Creld2, Cstb, Cyb5a, Cyp1a2, Cyp2c11, Cyp2c6, Cyp3a18, Cyp3a23-3a1, Dapk1, Dio1, Dnajc3, Uox, Dph3, Dusp11, Dusp2, Eef1b2, Eif2s1, Eif2s2, Eif3h,
Emc3, Enpp2, Etfb, F10, Faap24, Fabp1, Fahd2a, Fam162a, Fetub, Fgb, Fkbp11, Ftcd, Fth1, G0s2, Gbe1, Gc, Gch1, Gemin6, Ghdc, Glod5, Glrx3, Glyatl2, Gne, Gnpnat1, Grpel1,
Hacl1, Hdip1, Herpud1, Hikeshi, Hmga2, Hrg, Hsd17b10, Hsd17b2, HSD3B, Hspa8, Ilk, Immt, Isca2, Itih3, Ivd, Jade1, Jagn1, Katnbl1, Kcna2, Khk, Pnp, Klkb1, Lage3, Lamtor2, Lcat,
Lgals8, LOC679725, Luc7l2, Manf, Map2k5, Mat1a, Mat2b, Mbl1, Mgat2, Mgat3, Mgmt, Mgst1, Mpc1, Mrpl32, Mrpl41, Mrpl43, Mrpl9, Mrps35, Mrps5, Mrps7, Msrb1, Mst1, Mtch2, Mtx2, Myd88,
Naxd, Ndfip1, Ndufa10l1, Ndufa5, Ndufb11, Ndufb5, Ndufb7, Ndufb8, Ndufs2, Ndufv2, Nme2, Nnt, Nptxr, Nr0b2, Nr1h3, Nsa2, Nupr1, Oaf, Oas1k, Orm1, Osbpl9, Pabir1, Papss1, Park7, Pbld1,
Pck1, Pemt, Perp, Pet100, Pfkfb1, Pklr, Pld2, Pold4, Polr2i, Popdc2, Ppcs, Ppm1f, Ppp1ca, Ppp4r3a, Prdx4, Prkd3, Psmb10, Psmb3, Psmb4, Psmb7, Psmd4, Psph, Puf60, Pxmp2, Rab5if,
Rai14, Ran, Rarres2, Rbm25l1, Rbm8a, Rdh16, Rnase4, Rnls, Rpl23, Rpl32, Rpl35a, Rpl39, Rpl6, Rps10, Rps11, Rps17, Rps20, Rps3a, Rps5, Rps6, Rps8, Rpsa, Rrp7a, S100b, Sar1b,
Sars1, Sdc2, Sdf2l1, Sds, Sec11a, Sec23b, Selenof, Selenoh, Selenop, Sephs2, Serf2, Serpina10, Serpina3m, Serpina3n, Slc25a30, Slc37a4, Slc40a1, Slco2b1, Slpi, Smad5, Smim26, Smpdl3a, Spon2, Sqor, Ssr3,
Ssr4, Stard10, Sult1a1, SULT1C1, Sult1c2a, Sult2a1, Tacr1, Tarbp2, Tbca, Tfb2m, Tgoln2, Timm10, Timm13, Timm8a1, Tmem126a, Tmem147, Tmem150a, Tmem205, Tmem256, Tnf, Tnfrsf9, Tnfsf12, Tpsb2, Trir, Trnt1,
Tsku, Txn1, Ube2b, Ufsp2, Ugp2, Ugt2b15, Unc5a, Ung, Uqcc2, Uqcrh, Uxt, Vps33b, Vps51, Vrk3, Vtn, Washc3, Xirp1, Yrdc, Zfand6, Zfp36l1

Down-regulated or lower (305):
A2m, Abcc2, Abcc6, Abi1, Acaa1b, Acaa2, Acadm, Acly, Acox1, Acox2, Acsl1, Acsl3, Acsl4, Acss2, Acta2, Acy1, Adh1c, Adipor2, Adtrp, Agpat2, Ahcy, Akr1a1, Akr1c14, Akr1d1, Akr7a3,
Alad, Alas2, Aldh3a2, Aldh6a1, Ankrd13c, Anxa1, Apcs, Apoa5, Apoc1, Arap1, Aspg, Atp1b1, Atp2b1, Atp5mc2, Avpr1a, Azgp1, Babam2, Bkgd, Bmal1, C17h6orf62-ps1, C1qa, C1qb, C1qbp, C1qc, C4bpb,
C5l1, C9, Ca3, Ca5a, Calm2, Canx, Carhsp1, Cavin3, Cbs, Ccl6, Cd14, Cd36, Cd63, Cd74, Cdc42, Cela1, Ces1e, CES5, Cfl1, Chkb, Cideb, Clec4f, Clk4, Clpx, Copz1,
Cox5a, Cp, Cpa1, Cpb2, Cpq, Crat, Crem, Crot, Csad, Csrp1, Cth, Cxxc5, Cyp2a2, Cyp2c22, Cyp2e1, Cyp7a1, Dab2ip, Dcxr, Ddc, Ddx6, Decr1, Depp1, Dhrs3, Dhtkd1, Diaph1,
Dpys, Dram2, Dusp3, Ebp, Eef2, Egfr, Ehhadh, Ei24, Enc1, Enpp1, Ephx1, Ephx2, Esd, Ethe1, Fads1, Fads2, Fah, Fasn, Fbp1, Fbxo7, Fcf1, Fcna, Fdft1, Fmo5, G6pc1,
Gamt, Gck, Gckr, Gda, Gjb1, Gk, Glul, Gstm1, Gsta3, Gstt3, Gucy1b2, Haao, Hacd2, Hadh, Hmg20b, Hmgb2, Hnrnpm, Hsd17b6, Hspa5, Hspe1, Idi1, Igfbp3, Insig2, Irf2bpl, Itih4, Kynu,
Lamtor1, Ldha, Ldhal1, Lhpp, Litaf, Lman1, LOC100125365, LOC120101643, LOC302085, Lrpprc, Lypla2, Macroh2a1, Mal2, Maob, Mdh2, Me1, Mif, Mlycd, Mpnd, Mpst, Mrfap1, Msmo1, Mtarc2, Myh9, Napa,
Ndufa3, Ndufb10, Nlgn2, Notch2, Nr1h4, Nrep, Nsdhl, Nt5e, Osgin1, Otc, Pah, Papss2, Pdia3, Pdia5, Pdlim1, Pgam1, Pgk1, Pgrmc2, Phb2, Phlda3, Pigr, Pkdcc, Plaat3, Plbd2, Plg,
Plk2, Plpp3, Pmvk, Pnrc1, Pon1, Ppif, Ppp1cb, Prdx1, Prdx2, Prelid1, Prg2, Prlr, Prodh2, Prph, Psma1, Psma6, Psmc1, Psmc2, Psmc5, Psmd2, Psme1, Psme2, Psmg1, Pts, Pttg1ip,
Pyroxd2, Rab38, Rack1, Rad23b, Rbp1, Rcbtb2, Retsat, RGD1309362, RGD1561181, RGD1564906, RGD1565157, Rnf8, Rpl10, Rpl10a, Rpl12, RT1-Da, S100a9, Samm50, Sc5d, Sccpdh, Sdhb, Secisbp2l, Serp1, Serpina3c, Serpind1,
Sert1, Sigmar1, Slc10a1, Slc16a1, Slc22a18, Slc25a20, Slc25a3, Slc34a2, Slc38a3, Slc6a13, Smpd1, Snw1, Snx3, Sod1, Sparc, Sptbn1, Srd5a1, Srsf11, Srsf5, Stac3, Stk10, Stmn1, Sult1e1, Sumo3, Swi5,
Sypl1, Tagln2, Tars1, Tcp1, Tent2, Tfrc, Tln2, Tm4sf4, Tmcc2, Tmed7, Tmed9, Tmem14c, Tmem97, Tsc22d1, Tsen34, Tst, Tuba1b, Tubb4b, Tubb5, Tyrobp, Ugdh, UGT1A6, Upb1, Urod, Vdac2,
Vkorc1, Wbp2, Xpo7, Znrf1
